# CPC017 ASC 24H-syrosingopine-10.0

Organism: Homo sapiens
Source: Enrichr library LINCS L1000 Chem Pert
Set type: genes differentially expressed after treatment with a drug or compound
Resource: https://clue.io/

Up-regulated or higher (48):
- ADGRG1 (adhesion G protein-coupled receptor G1)
- ARL2BP (ARF like GTPase 2 binding protein)
- BAIAP2 (BAR/IMD domain containing adaptor protein 2)
- BEX4 (brain expressed X-linked 4)
- CD4 (CD4 molecule)
- CDK10 (cyclin dependent kinase 10)
- CLEC16A (C-type lectin domain containing 16A)
- DTNA (dystrobrevin alpha)
- EHD2 (EH domain containing 2)
- EPS15 (epidermal growth factor receptor pathway substrate 15)
- ESR1 (estrogen receptor 1)
- FBXO21 (F-box protein 21)
- HAVCR1 (hepatitis A virus cellular receptor 1)
- HOMER2 (homer scaffold protein 2)
- HUNK (hormonally up-regulated Neu-associated kinase)
- HUS1 (HUS1 checkpoint clamp component)
- IL22RA1 (interleukin 22 receptor subunit alpha 1)
- ITCH (itchy E3 ubiquitin protein ligase)
- ITGA2B (integrin subunit alpha 2b)
- JPT2 (Jupiter microtubule associated homolog 2)
- KAT8 (lysine acetyltransferase 8)
- KDM5B (lysine demethylase 5B)
- KIF17 (kinesin family member 17)
- L1CAM (L1 cell adhesion molecule)
- MAP2K2 (mitogen-activated protein kinase kinase 2)
- MEIS3P1 (Meis homeobox 3 pseudogene 1)
- MT1G (metallothionein 1G)
- MTMR7 (myotubularin related protein 7)
- NBR1 (NBR1 autophagy cargo receptor)
- NCR3 (natural cytotoxicity triggering receptor 3)
- NFKBIB (NFKB inhibitor beta)
- NOX4 (NADPH oxidase 4)
- NPRL3 (NPR3 like, GATOR1 complex subunit)
- NTRK2 (neurotrophic receptor tyrosine kinase 2)
- PLEKHH3 (pleckstrin homology, MyTH4 and FERM domain containing H3)
- PPFIBP2 (PPFIB scaffold protein 2)
- PPIA (peptidylprolyl isomerase A)
- PPP2R5E (protein phosphatase 2 regulatory subunit B'epsilon)
- PSMD10 (proteasome 26S subunit, non-ATPase 10)
- TAF5 (TATA-box binding protein associated factor 5)
- TALDO1 (transaldolase 1)
- TANC2 (tetratricopeptide repeat, ankyrin repeat and coiled-coil containing 2)
- TBXA2R (thromboxane A2 receptor)
- TES (testin LIM domain protein)
- TJAP1 (tight junction associated protein 1)
- WASF3 (WASP family member 3)
- XK (X-linked Kx blood group antigen, Kell and VPS13A binding protein)
- YRDC (yrdC N6-threonylcarbamoyltransferase domain containing)

Down-regulated or lower (23):
ABCC3, ADCY2, ADRB3, AIMP2, APLNR, BFAR, CASKIN2, CCL5, CDH2, CEP83, CHD3, CPNE6, CPS1, DEPDC5, DTNB, EHMT1, EIF4EBP1, FH, GP2, IKBKE, POP4, SLC25A16, TARBP1
